Gene set: AZ20
Species: Homo sapiens
Database: Harmonizome dataset DeepCoverMOA Drug Mechanisms of Action
Link: https://pubchem.ncbi.nlm.nih.gov/compound/46244454
Set type: drug perturbation
Association: gene-small molecule associations by differential expression of gene following small molecule perturbation
Measurement: protein expression by mass spectrometry

High expression (98):
- DHRS2 (dehydrogenase/reductase 2)
- PDCD4 (programmed cell death 4)
- CDKN1A (cyclin dependent kinase inhibitor 1A)
- COQ8A (coenzyme Q8A)
- TP53 (tumor protein p53)
- MT2A (metallothionein 2A)
- H1-0 (H1.0 linker histone)
- SEMA3B (semaphorin 3B)
- MT1X (metallothionein 1X)
- DUSP4 (dual specificity phosphatase 4)
- SERPINE1 (serpin family E member 1)
- CDKN1B (cyclin dependent kinase inhibitor 1B)
- FAS (Fas cell surface death receptor)
- MT1L (metallothionein 1L (pseudogene))
- FBXL20 (F-box and leucine rich repeat protein 20)
- TP53I3 (tumor protein p53 inducible protein 3)
- GDF15 (growth differentiation factor 15)
- MT1E (metallothionein 1E)
- H1-10 (H1.10 linker histone)
- MAFF (MAF bZIP transcription factor F)
- DKK1 (dickkopf Wnt signaling pathway inhibitor 1)
- LTBP3 (latent transforming growth factor beta binding protein 3)
- CES2 (carboxylesterase 2)
- GPRC5A (G protein-coupled receptor class C group 5 member A)
- GAS6 (growth arrest specific 6)
- AHNAK2 (AHNAK nucleoprotein 2)
- FDXR (ferredoxin reductase)
- CYP24A1 (cytochrome P450 family 24 subfamily A member 1)
- IGF1R (insulin like growth factor 1 receptor)
- NR4A1 (nuclear receptor subfamily 4 group A member 1)
- PCMTD2 (protein-L-isoaspartate (D-aspartate) O-methyltransferase domain containing 2)
- BMP4 (bone morphogenetic protein 4)
- FOSL2 (FOS like 2, AP-1 transcription factor subunit)
- TMC4 (transmembrane channel like 4)
- KANK3 (KN motif and ankyrin repeat domains 3)
- PBXIP1 (PBX homeobox interacting protein 1)
- CCND1 (cyclin D1)
- CPVL (carboxypeptidase vitellogenic like)
- IRS2 (insulin receptor substrate 2)
- CHMP1B (charged multivesicular body protein 1B)
- NDFIP1 (Nedd4 family interacting protein 1)
- HSD17B8 (hydroxysteroid 17-beta dehydrogenase 8)
- RNF13 (ring finger protein 13)
- RBL2 (RB transcriptional corepressor like 2)
- TCEAL4 (transcription elongation factor A like 4)
- SLC44A2 (solute carrier family 44 member 2 (CTL2 blood group))
- TM7SF2 (transmembrane 7 superfamily member 2)
- CCN1 (cellular communication network factor 1)
- RPL23 (ribosomal protein L23)
- TCEA2 (transcription elongation factor A2)
- HLA-F (major histocompatibility complex, class I, F)
- PLIN2 (perilipin 2)
- ADGRG6 (adhesion G protein-coupled receptor G6)
- PABIR2 (PABIR family member 2)
- GNAI1 (G protein subunit alpha i1)
- APOB (apolipoprotein B)
- MT1F (metallothionein 1F)
- FOSL1 (FOS like 1, AP-1 transcription factor subunit)
- H1-3 (H1.3 linker histone, cluster member)
- CCDC158 (coiled-coil domain containing 158)
- CPA4 (carboxypeptidase A4)
- ADIRF (adipogenesis regulatory factor)
- SDHAF4 (succinate dehydrogenase complex assembly factor 4)
- L1RE1
- DDB2 (damage specific DNA binding protein 2)
- RINL (Ras and Rab interactor like)
- XPC (XPC complex subunit, DNA damage recognition and repair factor)
- FKBP7 (FKBP prolyl isomerase 7)
- COL14A1 (collagen type XIV alpha 1 chain)
- USP27X (ubiquitin specific peptidase 27 X-linked)
- H1-2 (H1.2 linker histone, cluster member)
- ZFP36L1 (ZFP36 like 1 zinc finger CCCH-type)
- FBXL8 (F-box and leucine rich repeat protein 8)
- TINAGL1 (tubulointerstitial nephritis antigen like 1)
- ANGEL2 (angel homolog 2)
- SEMA3C (semaphorin 3C)
- ITM2C (integral membrane protein 2C)
- LAMB2 (laminin subunit beta 2)
- ANGPTL4 (angiopoietin like 4)
- KDM5B (lysine demethylase 5B)
- BAG1 (BAG cochaperone 1)
- CTSB (cathepsin B)
- ABCC3 (ATP binding cassette subfamily C member 3)
- SLC17A5 (solute carrier family 17 member 5)
- DDX59 (DEAD-box helicase 59)
- FBXL4 (F-box and leucine rich repeat protein 4)
- NLRX1 (NLR family member X1)
- CHMP3 (charged multivesicular body protein 3)
- ZNF282 (zinc finger protein 282)
- SENP8 (SUMO peptidase family member, NEDD8 specific)
- KLHL36 (kelch like family member 36)
- HOXB8 (homeobox B8)
- PSAP (prosaposin)
- AMZ2 (archaelysin family metallopeptidase 2)
- ATXN3 (ataxin 3)
- SH3BP5L (SH3 binding domain protein 5 like)
- LENG9 (leukocyte receptor cluster member 9)
- PNPLA2 (patatin like domain 2, triacylglycerol lipase)

Low expression (99):
MRFAP1, CLSPN, LIN7A, CCNA1, RRM2, CILP2, RALGAPA2, PCLAF, JDP2, NCKAP5L, SAXO6, TRIB3, SLC25A28, SLC1A4, WDR76, EXO1, CDC6, PSAT1, MRPS18C, GABARAPL2, CCDC138, RAD54B, MCM9, RCAN1, HMGCR,
GRB10, CALCOCO2, MTMR4, CADPS2, HMGCS1, GMNN, SLC7A11, SLC1A3, SRRD, SHCBP1, YIF1B, RMND5B, EXTL2, TTC9, AMMECR1, DIAPH3, CHRNA5, TMEM222, RAD51AP1, TYMS, KIAA0513, RAD51, DENND4A, CCNA2, SNTA1,
AAGAB, MKLN1, CCDC14, ATF7, HNRNPA1, SESN2, DNAJB5, SASS6, TUBE1, MELK, B4GALT5, ZCCHC2, TMEM106C, PLEKHG1, TPGS1, NAV2, MARCHF7, WNK2, BUB1B, DNA2, RUFY3, POLR1D, RAD54L, MYBL2, SRCIN1,
CPNE8, MPHOSPH9, APEX2, IPPK, GPT2, IFRD1, NIBAN1, EXT2, BLM, GABARAPL1, CDC20, KIF20B, MICA, MCM10, TTF2, RPS26P11, SLC1A5, TANC2, CYTH1, CCPG1, CENPE, ABCF2, CADPS, CDC7
